Organism: Homo sapiens
Source: Enrichr library RNAseq Automatic GEO Signatures Human
Set type: genes differentially expressed between conditions of a GEO RNA-seq study

Up-regulated or higher (250):
EFHB, CTD-2132N18.3, CTB-75G16.1, RP11-58E21.1, FRRS1L, CD160, PABPC1P3, ANKRD18CP, AC129492.1, RP11-78F17.3, SNAI3, RP11-231P20.6, IFI6, TTLL13, RPL12P19, MTCO3P22, PTGER3, CH17-232I21.1, GTF2IRD2, AKR1B10, C2CD4A, CACNA1G, GRAMD2A, RP11-118H4.1, RP11-1264N5.1,
GXYLT1P4, AP000687.1, C4B, ABCA6, RP11-403I13.10, RP11-435I10.3, RP11-195E2.2, PTGIR, C3, BPIFB1, POU5F1B, RP4-583P15.15, AC063976.7, RP11-77K12.5, TRIM34, SLITRK4, DSG3, AL136097.1, ACSM4, RP11-12A20.6, CSPG4P12, TCEA1P4, CXCL16, NPIPA3, FSCN2,
FCSK, SNRPEP4, ZNF732, CCDC148, BATF3, SRARP, FAM153CP, BNIP3P28, CYP17A1, LRRC46, LYPD8, LRRC37A13P, MPRIPP1, GTF2IP23, TCAF2P1, RP4-800G7.3, HLA-DOB, TBC1D27P, DBNDD2, RP11-755J8.1, RBM22P2, CYP3A4, GGN, RAB43P1, BTF3P2,
RP11-175B9.3, IDSP1, CARNS1, RP1-274L7.4, RP11-352E6.2, RP11-458D21.5, GRM1, MYT1L, AC010412.1, GIMAP2, TMEM52B, STX16-NPEPL1, TEN1-CDK3, PRKN, ASLP1, STIMATE-MUSTN1, TEKT4, RP11-452N17.1, PFN1P6, PGAP3, CIMIP5, ZBP1, IL10RA, RP11-274B21.12, AC005176.2,
ITIH4, POPDC1, RP11-435I10.4, FBXO6, COX6A1P2, AC022405.1, SEPTIN4, ASB4, RP11-169L17.3, GNA14, MLANA, LILRB1, CFHR1, RP11-104G3.7, RP11-723O4.6, GRIK5, ABCD2, TREML2, IL1B, SCG3, HSPA8P11, PDCL3P4, BORCS8-MEF2B, CTD-2616J11.11, RINL,
ZNG1F, RIMKLBP2, RP11-235E17.2, SMG1P2, RP11-124L9.1, DNAI3, HUNK, DACH1, AC243945.1, COL11A2, CTD-2179L22.1, CSAG3, PPT2-EGFL8, ZNF182, CTD-2568A17.1, PNPLA1, B4GALT4, RP11-354K4.1, CST3, EXOC3L2, ZC3H11B, FKBP6, SPIB, DND1, TSSK3,
LZTS1, PTPRD, BBS5, RREB1, MAP3K7CL, DGLUCY, SPACDR, SCARF2, SMIM45, SLFN11, GAS7, TLDC2, ATP6V1C2, KATNAL2, ZC3H12D, COL4A3, GEMIN8, ABCC11, ATAD3C, RP11-44D5.1, ANKRD19P, KIT, MARCKSL1P2, PAX6, IMPG1,
CTRC, GOLGA6L22, TPT1P4, MISFA, SLC23A1, NPIPA7, AC006014.8, RP11-1319K7.1, PARP4P2, RP11-77H9.1, RPL3P4, RP11-10K17.3, RP11-266L9.4, XKR4, PSMC1P1, PIAS3, ADCY2, LRRN2, CH17-431G21.1, FUT2BP, C1QTNF3-AMACR, SIGIRR, KBTBD11-OT1, CTC-487M23.8, GOLGA6L10,
AL049794.1, RP11-146E13.5, SLC26A8, CTD-2319I12.10, IL40, RP11-309L24.4, ANG, RP11-287D1.3, KMO, CRYZP1, NPM1P8, RP5-864K19.6, FBXW4, GCGR, BEND2, FGF9, ENPP3, NOS2P3, BTBD8, APOBEC3D, RP11-258C19.4, CIART, RP11-290H9.2, SLC22A25, TCF24,
CDKN1C, NEUROG2, ZSCAN32, ZNF575, PCDHA6, ABC7-42404400C24.1, RP11-5A19.5, IGSF10, AL365181.1, KCTD19, GGT2P, CYP2T1P, RP11-274B21.3, GJA9, MEP1B, RALGAPA1P1, CCDC81, AC090154.1, MTCO1P25, CTD-2583A14.10, GGT1, CTB-63M22.1, GOLGA2P11, TBC1D26, C1R

Down-regulated or lower (250):
AC000041.8, AC000078.5, AC004813.1, AC005077.7, AC005795.1, AC007906.1, AC016739.2, AC074141.1, AC113404.1, AC129778.2, AC144530.1, AC243687.1, ACTA1, ACTG1P17, ACTG1P3, ADA2, ADGB, ADIPOQ, AGAP12P, AL135787.1, AL450992.6, AL513412.1, ANKRD20A3P, ARHGAP42P4, ARL11,
ASB18, BCAS2, BCL2L15, BCORP1, BEST3, BMS1P2, C16orf89, C1orf174, C4BPB, CALHM1, CCDC17, CCDC7, CEACAM8, CELF4, CFAP53, CFAP97D1, CH17-258A22.4, CHP2, COX7BP1, CSNK2A3, CTB-159G17.4, CTC-543D15.1, CTD-2013N17.1, CTD-2061E19.1, CTD-2290C23.1,
DCDC1, DELEC1, DHX40P1, EDARADD, EEF1A1P15, EEF1A1P2, EEF1DP2, EEF1E1P1, EFCAB5, EIF4EP2, EXOSC3P1, FAM156B, FAM53B, FCRL1, FLT1, FMO3, FNDC5, FTH1P10, GADL1, GAGE10, GAPDHP61, GAPDHP64, GAPDHP73, GDA, GDF7,
GFI1B, GKAP1, GPHRB, GPR146, GPR82, H2BC26, HMGB1P10, HNRNPA1P12, HNRNPA1P26, HNRNPA1P32, HNRNPA1P40, HNRNPCP7, HNRNPKP2, HPD, HSPB9, HSPD1P6, HTATSF1P2, IGHV1-46, IGHV3-38, INO80B-WBP1, INPP5A, IPO8P1, IRAG2, IRAK3, KLF17,
KLHL2P1, KRT8P13, KRT8P47, LA16C-431H6.6, LDHAL6CP, LILRA2, LIN28A, LINC02898, LMO3, LMOD3, LRRIQ3, LY9, MAGEA2B, MARCHF3, MITF, MNAT1, MS4A7, MTCO1P53, NDP, NEK1, NHSL2, NPM1P37, NPM1P50, NPM1P6, NRSN1,
NSFP1, NUTM2G, OCM, OVOS2P, OXCT2, PA2G4P4, PALM2AKAP2, PBX3, PCDH9, PCDHB1, PGAM1P5, PGK1P2, PHB1P6, PIGR, PIGY, PINLYP, PMS2P2, PPEF2, PPIAP3, PPIAP9, PRDM9, PYHIN1, RBMX2, RNF180, RP1-273G13.1,
RP1-27O5.3, RP1-292B18.1, RP1-34L19.1, RP11-1035H13.3, RP11-109L13.1, RP11-1212A22.1, RP11-129B9.1, RP11-1415C14.3, RP11-167N24.3, RP11-21I4.3, RP11-247I13.3, RP11-253E3.1, RP11-259G18.2, RP11-29H23.7, RP11-313P13.4, RP11-343B5.1, RP11-367G18.2, RP11-38C17.1, RP11-390K5.1, RP11-392E22.9, RP11-440K22.1, RP11-449H3.3, RP11-466H18.1, RP11-478C6.2, RP11-484L7.2,
RP11-490H24.5, RP11-492M23.2, RP11-505K9.4, RP11-512F24.1, RP11-51F16.9, RP11-529H20.3, RP11-564P9.1, RP11-624L12.1, RP11-64K7.1, RP11-701H24.9, RP11-745A24.2, RP11-745O10.4, RP11-761N21.2, RP11-762I7.5, RP11-796G6.1, RP11-9J18.1, RP13-685P2.7, RP3-382I10.7, RP3-454G6.2, RP4-701O16.5, RP4-706A16.3, RP5-1056L3.3, RPL10AP6, RPL14P1, RPL18AP3,
RPL35P5, RPL37P6, RPL6P25, RPL6P27, RPL7P32, RPL7P50, RPLP0P6, RPS11P6, RPS20P14, RPS2P6, RPS3AP44, RPS4XP1, RPS7P11, RPS7P4, RPSA2, RPSAP54, RPSAP61, RRN3P2, SCN2B, SEMA3D, SERBP1P1, SERPINA10, SHISAL2A, SLC25A1P5, SMG1P4,
SMG1P5, SOAT1, SOX7, SPDYE12, SPP2, STK24P1, STMN1P1, STMND1, SYT2, TAS2R14, TASP1, TBC1D3D, TEX11, TEX14, TGM4, TMC3, VWC2, WAS, WDR45BP1, XXBAC-BPG246D15.9, YBX1P10, ZFP91-CNTF, ZNF154, ZNF670-ZNF695, ZRSR2P1

Gene list: Tgfbeta Emt H358 Nsclc GSE125365 1
Study: GSE125365
